Silenced gene: NSDHL
Species: Homo sapiens
Database: CM4AI KOLF21J CRISPRi Gene Perturbation Atlas, Harmonizome

Up-regulated genes (344):
PPP1R3A CORO1B HJV GRIN1 GOLGA8T DNALI1 KCNS1 MEPE C17orf100 KCNK2 CD48 VSIG10 SMARCC1 NPY5R LRCOL1 SLC25A31 VWC2L ADAM33 PNPLA3 SOX30 PANK4 NIBAN3 SKIL ZNF490 ZDHHC24
MYOZ2 TENM2 PNMA5 NSG2 ERGIC3 TMEM100 CIAO1 H2BC4 GNRHR SHOX LY86 DDX43 S100Z ARMCX4 BSCL2 OR10A4 SCIMP PKLR SULT1A3 AMER2 UQCC6 ZNF572 SH2D5 ZNF584 ITPKA
ZCCHC12 BMP4 RPL36A LSMEM1 AGBL1 MRC1 PPP1R3E SPHKAP HSPB6 TIGIT AGBL4 TEKTL1 TEX52 TUBA1A TMEM61 PRR15L GABRQ ANO3 ISL2 CD28 SCG2 ZFP69B MB MSMO1 PCDHGA1
SCG5 MAP3K6 RTRAF RASA4B NPC2 CPLANE2 FGF19 TXLNG CLPB BMS1 LGSN ACSS2 GSTT2 JAKMIP1 PLAC8L1 C17orf114 SLC6A20 FAM167B MGST1 TMPRSS11D VSNL1 ODAD1 CCDC110 PPP2R5E PSAP
GTSF1 CYFIP1 IGFL3 LIPN MAFA SNCA SERTM2 SPATA31H1 LRRC17 RYK TMEM97 SDR16C5 FAM209B ACSM1 CXCL1 GLRA3 KL PPP1R3D FAM186A OAS3 PEG10 WDR87 INTS13 CXCL14 SFRP5
PCP4L1 ERFL C1QTNF3 FNDC5 LGALS2 ELOVL6 GATA1 MYT1L CHD5 LPIN3 STBD1 SCGB1A1 ERFE SPEF2 HAMP MUSK LAMB4 ETV5 C22orf42 IFT74 LGALS9 IL40 TMEM98 PITX3 KLF9
CCDC194 BCO1 IQCJ KRT86 REEP3 RASSF6 TXNL4A GOLGA6L10 SEMA7A DISP2 KCNRG STARD4 SPN QARS1 NME8 ABCG8 PCSK9 KDM5A UBC LTK SAXO2 NPAP1 DRC1 ATP4A ADRB2
CAPN3 KEAP1 CSMD3 STXBP3 C1QTNF7 ANP32E UGT2B4 MVD OSR2 VSIG2 GNAT2 SLC39A4 NPIPB15 HPGDS GZMM GGTA1 FDFT1 ARGFX MORN3 FABP7 DRICH1 TAS2R1 POU5F2 EQTN C11orf16
GJD3 LSM12 ODR4 PRUNE2 INSIG1 EBP WDR64 CYP51A1 SLC52A1 NR5A1 SLC68A1 ACAT2 ELOVL1 LRP8 DHCR7 NR1H4 MAOB ASPG LDHAL6B CALR3 KCNE3 HGD TUBB2B EMB DNAH10
TMEM72 OPTC IFIT2 KLK6 CES3 JPH2 NPPC ITGAD HPCAL4 DCAF6 MYL7 P2RY2 GALR3 AKR7A3 COPS6 TNFSF9 TRPV2 ACLY NR4A2 SP7 DUSP9 RAB10 CSNK1G2 DMP1 RBM46
TDRD1 LPO VSTM1 TRPV5 NLRP6 STC2 LY6K UPB1 PRM1 SART1 INSL6 HARBI1 IL21R CSNK1G3 DUSP26 RND3 HSD17B10 ZMYND19 ODAPH TMSB10 SGIP1 CFAP276 SC5D DAW1 C4orf51
CXCR2 TNR KLK4 ZNF157 ATG4A TFAP2E TMEM151A DCST1 TNFSF18 NLK ADAMTSL2 KCNU1 SLC25A3 CYP19A1 DTX3L CCL25 ZBTB32 CD38 NACAD SLC30A10 HMGCR C8orf88 ESD ACSL4 LTB4R2
OSGIN1 OR52A5 SLC25A34 UBE4B C9orf72 WFDC1 ELOC FOXS1 MTTP AGO4 HMGCS1 WNT3A SRI AACS LAMC3 IDI1 COL9A2 TEX11 SCD TAFA3 CACNG3 FDXACB1 TBX10 CCNB3 CDNF
SOST FGFR3 CATSPERT ZNF555 TNC FFAR4 FGFBP3 BTNL9 AK7 TSPYL1 PMEL TRAPPC9 MMP12 SRSF4 AHSG NT5C SDR42E1 SMTNL1 LACTB2
